Gene list: BRD-K62803063
Species: Homo sapiens
Database: Harmonizome dataset LINCS L1000 CMAP Chemical Perturbation Consensus Signatures
Set type: small molecule perturbation
Association: gene-small molecule associations by differential expression of gene following small molecule perturbation
Measurement: gene expression by L1000 assay

Increased expression (43):
- NFATC4 (nuclear factor of activated T cells 4)
- TCTA (T cell leukemia translocation altered)
- LALBA (lactalbumin alpha)
- EDF1 (endothelial differentiation related factor 1)
- RPH3AL (rabphilin 3A like (without C2 domains))
- SLC26A10P (solute carrier family 26 member 10, pseudogene)
- MAS1 (MAS1 proto-oncogene, G protein-coupled receptor)
- KCTD12 (potassium channel tetramerization domain containing 12)
- RPL13P5 (ribosomal protein L13 pseudogene 5)
- CCNP (cyclin P)
- MYOZ3 (myozenin 3)
- RCL1 (RNA terminal phosphate cyclase like 1)
- SEMA6D (semaphorin 6D)
- BTBD18 (BTB domain containing 18)
- SRGN (serglycin)
- ABHD11 (abhydrolase domain containing 11)
- DSE (dermatan sulfate epimerase)
- FOXO1 (forkhead box O1)
- PRDM11 (PR/SET domain 11)
- HPS6 (HPS6 biogenesis of lysosomal organelles complex 2 subunit 3)
- RPL3 (ribosomal protein L3)
- TBL2 (transducin beta like 2)
- KIAA0753 (KIAA0753)
- ID4 (inhibitor of DNA binding 4)
- TFB1M (transcription factor B1, mitochondrial)
- LHFPL6 (LHFPL tetraspan subfamily member 6)
- CALHM2 (calcium homeostasis modulator family member 2)
- ADAMTS13 (ADAM metallopeptidase with thrombospondin type 1 motif 13)
- VPS35 (VPS35 retromer complex component)
- DRICH1 (aspartate rich 1)
- BTN1A1 (butyrophilin subfamily 1 member A1)
- PNLIPRP2 (pancreatic lipase related protein 2 (gene/pseudogene))
- NTSR2 (neurotensin receptor 2)
- CCDC30 (coiled-coil domain containing 30)
- NUDCD3 (NudC domain containing 3)
- NYNRIN (NYN domain and retroviral integrase containing)
- MMACHC (metabolism of cobalamin associated C)
- TRMT44 (tRNA methyltransferase 44 homolog)
- GREB1L (GREB1 like retinoic acid receptor coactivator)
- GATD3 (glutamine amidotransferase class 1 domain containing 3)
- ACBD4 (acyl-CoA binding domain containing 4)
- AIF1 (allograft inflammatory factor 1)
- MDH2 (malate dehydrogenase 2)

Decreased expression (61):
- ABCF1 (ATP binding cassette subfamily F member 1)
- NIPAL3 (NIPA like domain containing 3)
- FRS2 (fibroblast growth factor receptor substrate 2)
- MAP3K1 (mitogen-activated protein kinase kinase kinase 1)
- DHX16 (DEAH-box helicase 16)
- PAICS (phosphoribosylaminoimidazole carboxylase and phosphoribosylaminoimidazolesuccinocarboxamide synthase)
- CSNK2B (casein kinase 2 beta)
- RAB4A (RAB4A, member RAS oncogene family)
- EIF5 (eukaryotic translation initiation factor 5)
- UTP14A (UTP14A small subunit processome component)
- PPP1R11 (protein phosphatase 1 regulatory inhibitor subunit 11)
- CDK5R2 (cyclin dependent kinase 5 regulatory subunit 2)
- RABIF (RAB interacting factor)
- TCL1A (TCL1 family AKT coactivator A)
- NUDT3 (nudix hydrolase 3)
- CHEK1 (checkpoint kinase 1)
- CLGN (calmegin)
- SNX16 (sorting nexin 16)
- ZSCAN9 (zinc finger and SCAN domain containing 9)
- TANC2 (tetratricopeptide repeat, ankyrin repeat and coiled-coil containing 2)
- FAM168A (family with sequence similarity 168 member A)
- DSCAM (DS cell adhesion molecule)
- TRIP11 (thyroid hormone receptor interactor 11)
- ZMYM6 (zinc finger MYM-type containing 6)
- MSH3 (mutS homolog 3)
- TUBB2A (tubulin beta 2A class IIa)
- CCDC88A (coiled-coil and HOOK domain protein 88A)
- RAB27B (RAB27B, member RAS oncogene family)
- PRKAG2 (protein kinase AMP-activated non-catalytic subunit gamma 2)
- KLHL12 (kelch like family member 12)
- EML1 (EMAP like 1)
- EPN2 (epsin 2)
- TLE3 (TLE family member 3, transcriptional corepressor)
- YY1 (YY1 transcription factor)
- SLC9A7 (solute carrier family 9 member A7)
- PPAT (phosphoribosyl pyrophosphate amidotransferase)
- CEMIP (cell migration inducing hyaluronidase 1)
- TRAF3 (TNF receptor associated factor 3)
- ETV3 (ETS variant transcription factor 3)
- SLC30A4 (solute carrier family 30 member 4)
- EXTL1 (exostosin like glycosyltransferase 1)
- SLC52A1 (solute carrier family 52 member 1)
- SLC2A5 (solute carrier family 2 member 5)
- ENO1 (enolase 1)
- USP46 (ubiquitin specific peptidase 46)
- RAG2 (recombination activating 2)
- ZNF250 (zinc finger protein 250)
- FGF20 (fibroblast growth factor 20)
- SLC7A6 (solute carrier family 7 member 6)
- RPS4Y1 (ribosomal protein S4 Y-linked 1)
- SMC6 (structural maintenance of chromosomes 6)
- DHRS7 (dehydrogenase/reductase 7)
- PHOX2A (paired like homeobox 2A)
- LRRC8B (leucine rich repeat containing 8 VRAC subunit B)
- MON1B (MON1 vesicular trafficking associated B)
- EHMT2 (euchromatic histone lysine methyltransferase 2)
- TCP11L1 (t-complex 11 like 1)
- RFX7 (regulatory factor X7)
- ZNF134 (zinc finger protein 134)
- KIF1A (kinesin family member 1A)
- CBLL1 (Cbl proto-oncogene like 1)
